Down-regulated Genes In Blood From The 75 Wk Vs 40 Wk MJD84.2 Mice GSE108069
Homo sapiens, Enrichr library HDSigDB Human 2021

Study: GSE108069
Set type: gene signatures collected for Huntington's disease research
Resource: https://www.hdinhd.org/

Genes (17):
ANXA11, BTBD2, CALCOCO1, CCL21, CD4, CRB2, HEY1, HSPB6, KCNH2, KLF13, NUCB1, PACSIN1, PDLIM4, PHF2, PITPNM2, PKD1L1, PTPA
